Organism: Homo sapiens
Source: Harmonizome dataset GEO Signatures of Differentially Expressed Genes for Viral Infections
Set type: virus perturbation
Association: gene-virus associations by differential expression of gene following viral infection
Measurement: gene expression by microarray

Increased expression (448):
NSMAF GNG12 SPATA46 BMPER DLK1 ZNRF4 C20orf181 ZPBP2 CA13 BAIAP2L2 OSTF1 IFNA21 ARHGEF15 ISG20 GNRH2 ADAMTS15 IGHA1 UNCX CNRIP1 LCE1C SLC26A8 CABP7 SLC7A13 AQP6 CPNE9
VGLL2 DEFA6 GDF15 STAB1 KCNC3 ACP1 KRTAP6-1 IFT81 SULT2B1 COX5A LINGO1 GH2 AKR1B10 RCN1 TFG ZNF165 SIGLEC8 NPBWR1 LZTS2 KCNMB1 LOC338963 MAPDA SLC39A12 NPC1 RGL2
KRT4 SPMIP8 CDH10 REG3A ATG3 EDNRB RSF1 ADAMTS2 GARIN4 NMUR2 SATL1 ILRUN ADAMTS18 PNLIPRP1 ZNF239 SLAMF8 SPAG11B EMILIN2 DOCK7 MYF5 RBM39 DEFB105B MEIS3 ZCCHC14 KRTAP23-1
ZAR1 NEGR1 URB1-DT DEFB108B ARSB EIF4G1 ATP6V1A ATP6V1E1 AMPD2 GNG5 STX1A NCOA7 CABP2 H1-1 TMEM141 FST LOC339529 THSD4 THAP2 PADI4 OR1S2 MBD3L2 VSNL1 ELL3 TMPRSS11A
SERAC1 DNAH9 JPH2 TMEM151A MYT1 EYA4 TMEM116 UPB1 CTDSPL SEC24D PIWIL4 ADPRHL1 CUTC PPP1R14A LOC283387 LYPLA2 CBARP PLEKHM2 KRTAP19-5 DEFB122 CACNB1 YBX1 OR10G8 SCARA5 CLEC7A
UBA7 CHIT1 SYNPO2 ECE2 EXOC6B MT1X THAP10 ALOXE3 ITGA11 CDY2B ABCA9 JCHAIN PRB1 BCL2L13 SLC39A2 HS6ST1 TRNT1 KLK12 PAIP1 PTPN2 SLCO1B1 IL20RB LTAP1 PATL1 SPTBN4
TMEM165 FXYD7 DHFR RPP38 PCDH17 OBP2B HIC1 NUP58 ANKRD28 LRRK1 GPR153 ARHGEF1 EPHA10 USP25 DNAJC12 PLAC1 NSG2 ADRA1A DOK7 ACY3 CCDC33 PILRA LOC151657 BMPR2 MC3R
SCUBE1 EPHA2 GJA4 MPHOSPH10 TINAG ALDH1L2 DRC2 SLC25A41 FDX1 SCGB3A1 JAK1 ASPHD2 TRIML1 SCARF1 INCENP P2RY12 RNF8 STOML1 NBEAL2 GAL3ST2 TRERF1 MMP19 ATP6V1C2 CSPG4 PRLR
ZNF431 SYCP2 IGFL3 OR5F1 HTR4 VTCN1 CHMP4A RTBDN DCLK3 NUDT4 LYNX1 CCDC112 UFC1 TBC1D3C ABCB1 IQCH PSME2 ZNF766 CNTN3 RASL11B TEX11 NBPF1 DHRS9 SERPINH1 LTBR
PDXK SNX21 GARIN5B SCRN3 SLC30A2 SLC34A2 TTTY7 NRXN1 ING4 NUDT9 RASAL2 CCDC138 RIN2 CALML5 PSMC2 COX7B RAB40A FCRL4 SEPTIN10 MSX2 CDC42BPA IGKV1D-13 ASB11 STXBP5 SRPK1
DNAJA1 KCTD3 USH1C PRDX5 LOC340113 GRM2 MUC6 GJB5 REG1B PCBD1 METTL6 VAV3 IFITM3 KRTAP10-1 RFX3 PFKFB1 GFOD2 DAGLA RBM7 COX8A LCE2D DNAJB14 SLC24A3 KIAA0232 FFAR1
DCUN1D1 MAP4K3 C5orf24 ZNF292 ELK4 WNT11 NOL3 SLC6A2 B3GNT7 OR4S1 AVPR2 ARMCX3 SART1 RNF14 NUP62CL SYCN FCER2 ABHD1 ZNF667 OR7E19P YAF2 NNAT TAS2R16 C12orf60 NCOA2
OR7E38P CHD5 PNRC2 NEBL TLCD5 MGC20647 SBSN TEKT5 ZNF250 UNC5B NDUFC2 SALL1 HOXA10 GATC SP4 GPRC5B NCOA3 GOLM1 NCOA1 ARFGAP3 PEX11B PTPRS TRIM16 ATP2C2 FLI1
KCNG3 SNORA65 CAMLG MLXIPL CMTM4 PRODH2 CEND1 ZNF799 TMC7 GATA6 GINS2 TCEAL4 PRMT1 HIPK2 SMG7 LOC284344 PDZD4 TUBG2 TAFA5 ZNF576 NAT14 INSL5 RPS11 CCT4 OR1D5
CEL ZNF664 SNORA72 NDUFB6 MTMR8 TMEM45A SENP7 TAC3 LSM7 GNL3 PPP3CA PCSK5 HK2 FOXK2 RPL35A CNTN4 OR2L13 ISY1 KLK8 LOC401037 PCDH10 HACD1 DCLRE1B MGAM TFF2
SMAD4 CCNDBP1 FGF16 MED22 PELI2 RRP1B MOXD1 NME5 PLPBP GLUD2 PCLO UBE2N GHRHR HOXD8 NDUFA13 NUFIP1 ZNF565 GSTA2 IGSF9B B3GNT3 TAF11 FAM135A LINC01549 OTP KCNH2
PCSK2 CYP26A1 MTFMT CLBA1 AKAP13 THOC3 ERP27 TPX2 DNAJC16 LOC440386 ZNF628 NCAPD2 KCNA5 BRWD1 ATXN7L1 ZDHHC22 PYGO1 ZNF135 VPS28 SPAG9 TUFT1 TBL1XR1 MAGEA9 CPA3 SLC13A4
JPT1 GCHFR HCFC1R1 GNPNAT1 CYP51A1 RRN3 PSG11 ZNF473 ZNF446 PAGE5 EPM2AIP1 PRICKLE4 CATSPER3 CSMD3 POLR3F RTF1 SETD4 LOC284630 DNASE2B CCDC9 SNX5 P3H2 CAPN6

Decreased expression (152):
CFAP52, PRRG3, SLC9A4, OTUD7A, PAICS, CFHR1, DHX29, DENND4C, EPYC, CLEC2L, SNRPG, RBMY1E, NOVA2, TBCA, SPEF2, CNTN5, GRIN2B, LOC730222, C1QL4, CNTNAP5, BTBD1, KCNG4, ZNF419, DKFZP434E1119, RNF216,
TFDP1, RASA3, HNF1B, ZNF34, TFCP2L1, CCDC42, XKR7, NME1, H2BC14, MAPK6, SLC35F1, LIMS3, FAM107B, CDH24, NONO, PHACTR4, TERF2, SPRR1B, DLGAP2, FOXR2, UPK1B, NOXO1, CDK2AP1, CNNM2, DYNLT2,
CALCOCO2, FARSA, MRPL9, SLIT3, OR7E47P, JAG2, ZNF200, VPS13B, KIF1B, MIR9-1HG, DHDDS, MTMR10, MOSMO, DNAI4, MS4A12, OR2T11, GREM1, ANKS1B, TAS2R5, CYP3A7, DPP10, CLPTM1L, MATN4, PLAAT4, TAS2R7,
SPCS1, PIPOX, ADAM29, SLAMF6, ELN, FHL2, ARF6, MDM4, ZNF606, CHRFAM7A, ZNF784, ACOX3, AFF3, COPZ2, MELTF, MRPL4, UNC5D, NANOG, ZNF577, TRIM59, ANKDD1A, C1orf159, NFAT5, ZMYND10, XAGE5,
IPMK, CFAP74, ZNF324B, FUBP3, SLC7A3, LIN52, FSTL1, BDKRB1, SH3PXD2B, WNT7B, QKI, NUS1, LRRFIP1, TOR1A, PDGFC, FEN1, WDR77, ADARB1, NPSR1, MRPS21, TIMM22, ZNF79, ZXDA, ANK3, IPO13,
DGCR5, ZNF484, CDON, CIDEB, EVI5, TNFRSF13C, MMAB, CD34, IFNA8, ARPC5, FAM86B1, RMND5B, RPA1, SYT15, NPC2, TRIM33, REEP5, ESPNL, CALD1, ZNF174, MAP6, OLFML1, CYC1, SLC6A10P, BOC,
DENND2B, TNFRSF17

Set: Ebolavirus(ZEBOV)_6day_PBMCs_rhAPCtreated_21987740_GSE24943
Study: GSE24943
Link: http://www.ncbi.nlm.nih.gov/geo/query/acc.cgi?acc=GSE24943
